Fam50A Suggest Armfield Xlid GSE145710 1
Homo sapiens, Enrichr library RNAseq Automatic GEO Signatures Human

Study: GSE145710
Set type: genes differentially expressed between conditions of a GEO RNA-seq study

Up-regulated or higher (250):
PABPC4, ARHGAP26, RPS9, EEF1A1P6, TIMP1, MYH10, ARHGEF12, CAMK4, PEBP1, RPS4X, EIF3L, WDR6, EVI5, CDH1, IPO4, IL27RA, AAAS, RABGAP1L, FAM234A, DENND1C, GPX1, MRTFA, C12orf57, EEF1A1P4, ST7,
RAB11FIP4, SCIMP, VAV3, LINC00680, ULK4, GATD3, FPGS, TAGAP, GPR160, ERCC6, TNFRSF19, PRKCH, LYPD6B, C17orf58, ST13, KIF21A, CRMP1, CD226, SCAMP5, FUNDC2, NXF1, PLIN3, MOXD1, PRAG1, UCHL1,
RPSA, RPS6, ATXN10, SIGLEC10, TRPM2, RWDD2B, RPLP1, ARHGEF3, PPP1R16B, TEX9, GGT1, CD27, CHCHD10, DPH5, CLSTN3, EI24, DNMBP, NEXMIF, STK38L, MICAL3, CD44, UST, MPEG1, ITGB7, TAF10,
DPYSL2, ARPC5L, LSAMP, SMAD1, MRPL28, NBEAL2, ZNF362, CHKA, C11orf24, MAGED1, DSC3, EEF1G, ARMH1, ACADM, MXD4, NFATC2, PACC1, MTRNR2L10, EIF3D, ENC1, NIPAL1, ADGRE1, TNPO2, CTNNA2, RAB35,
BMP4, PRICKLE2, CNR2, CIRBP, RPLP0, PRMT7, RPL3, SPCS1, RCC1L, KIF26B, SLC7A6, ATP5IF1, PWP2, CCDC74B, RPS18, DGKD, RNF34, TOM1, SH3BP1, DCTN5, MAP2K6, RUBCNL, SRSF6, PTPN6, EEF1B2,
TTC39C, SUMF2, SMARCD1, HVCN1, ZNF32, LDHB, LAMA3, TP63, BUB3, CFP, GCSAM, SH2B2, RPS12, IFNGR1, HEATR5B, FAH, LARGE1, SLC25A6, PGD, RPL4, MTMR14, RPS16, SH3BP5, MUTYH, RP11-196I18.3,
CHST10, FUT8, UBTD2, NEURL4, PTK2, LAMTOR1, COX4I1, ETV6, KCTD19, EIF3H, RPS2, SIRPA, ADGRV1, WNT5B, NSA2, EIF3F, TMOD1, EIF4B, CFAP68, CLEC4A, AGFG2, RXRA, ATOX1, ADGRG5, PCDHGC3,
CXXC4, FAM43A, RPL10A, HPS1, RPL13A, EEF1A1, CLPTM1L, HLA-DPB1, PDK2, PABPC1, MTRNR2L6, IL18R1, PHB2, AHRR, NFYA, QARS, HCLS1, CCDC74A, RPL7A, MB21D2, NOP53, L3MBTL2, MTHFD1L, ARHGDIB, GMIP,
ATG16L1, UBL7, PTDSS1, RBM3, PHF23, HEXIM1, STRADB, RARG, MT-ND1, PRKAG1, RASA1, RPS28, RPL3P4, CTSO, LSP1, RPL23, LRWD1, CTSC, SUPT5H, CS, CD6, RUNX1, EML4, RPL6, CAMKK2,
LRPPRC, FGD6, CTSH, EEIG1, CAMSAP2, APLF, VANGL1, IKZF1, IL13RA1, CHST2, CTSZ, HLA-DOB, BRD9, TGFBR3, AGMAT, NRG4, IL6R, RGMB, IRF8, ATIC, CD83, CMKLR1, ALDH5A1, CAB39, TSPYL1

Down-regulated or lower (250):
LGALS3BP ARHGAP32 FAM13A IGHV1-69 KCNJ12 LRRK2 IGHV4-39 GDA IGLV1-44 MLEC IGKV2D-29 IPCEF1 CCL4L2 FGL2 IGLV7-46 GPC4 IGKV6-21 CDC42BPA SPRY4 IGHV3-20 IGLV4-69 CT45A2 DDX60L ANK1 TMEM255A
IGHV2-26 NRGN CHMP4C IGLV3-25 TNFSF10 RFX2 OTOF CT45A9 AASS MOK CD96 ABTB2 FGFR4 IGHV2-5 IGLC3 SOAT2 IGKV1-39 RETREG1 CPM INPP5A IGKV1-17 GAS2 CDCP1 BHLHE22 IGLV1-36
BEND3P1 CHST3 ATP10D IGHV1OR16-1 SUCNR1 FNIP2 IFI6 IGKV6D-21 RNF157 STAP1 IGHV1-46 IGLV1-40 CLEC2B UPP1 CLCF1 IGLV5-45 RBMS1 FHL1 IRF1 MFHAS1 TMX4 IGKV5-2 HNF4G BMS1P10 AEBP1
ANXA4 IGKV1-16 DLG3 IGKV1-33 FRY MAPRE2 CD38 FXYD2 GJA3 IGLV3-1 MOB3B IFI44L IGHV3-35 IGLV3-19 HERC5 IGHV3-64 RNF24 AC009286.1 FUT4 TRIM71 IFNA13 ACSM3 IGKV2D-40 IGKV1D-16 BCAS3
NUDT16L2P CCSAP RP11-692N5.2 DUSP7 APP MMP15 IGHV1-18 DUSP4 SCN3A IGKV2D-30 PLS3 RIN3 PATJ CEMIP2 DOP1A IGLV3-27 IGLV3-10 TINAG SV2A IGKV4-1 IGHV3-49 CHST15 KCNQ5 ITPRID2 OTUD4
TIMD4 NPR1 CD79B EPS8 GPR171 CCDC50 PRLR LHCGR IGKV1D-8 CARINH WDR91 IGKV1-9 PDZD2 COL27A1 EPB41L2 ENDOD1 PTPRK TLR4 DSCAML1 RPS6KA6 MTTP CA2 TNFRSF13B IGLV8-61 HELZ2
IGLV1-51 MCTP2 RHOB HNF1B ITGA5 MPP1 SHANK2 SPRY1 SAMD12 ASPH MID1IP1 PARP12 TMEM140 BEX4 RP11-810P12.1 SYAP1 CCDC198 IGLV2-18 OASL ANKRD29 SAMD9 IFIT2 RASSF6 COL11A2 MAP7D2
IGLV5-37 GBP1 SATB1 NFIL3 IGHV2-70 LAMB1 IGKV2-24 SLC2A5 SNTB1 LAG3 SIDT2 PARP14 TENT5A PLSCR1 CNKSR3 FKBP14 CYSTM1 RSAD2 ELOVL6 C1orf21 PEG3 MNX1 IGKV2D-24 L1TD1 NAALAD2
CH17-60O17.5 AC233755.2 TGM2 IGKV1-27 CH17-8C20.5 RAI1 PDGFB IGHV6-1 THEMIS SLFN11 IGKV1-6 IGKV1-8 BCO1 RNF125 ZNF595 CMPK2 PRKACB IGLV1-47 DLL1 SLC16A7 MMP7 FTH1 GTSF1 EPB41L5 IGKV1-37
IGKV2D-28 RP11-578O24.2 C3 GBP3 IGHV3-62 IGLV10-54 SESTD1 MYO1B PHGDH PWWP2B ADD2 PPP3CA B4GALT5 CT45A8 MBNL2 SNX10 IGHV3-73 RBPMS PLD1 PHLPP1 PLEKHA8 ARHGAP20 UBE2L6 VMP1 RIT1
